Set: Phosphorylated Gonadotropin-Regulated Grth Ddx25 GSE148897 1
Species: Mus musculus
Database: Enrichr library RNAseq Automatic GEO Signatures Mouse
Study: GSE148897
Set type: genes differentially expressed between conditions of a GEO RNA-seq study

Up-regulated or higher (250):
1700010I14Rik, 1700019A02Rik, 1700028J19Rik, 2810025M15Rik, Acr, Actg1, Adam2, Adam32, Adam5, Afap1, Aldh1a2, Aldh6a1, Ankrd13a, Hap1, Aplp2, Arhgap33, Arhgap5, Arsa, Art3, Atf1, Atp8b5, Atxn7l3b, Bcap29, Bltp2, Boll,
Bora, Bptf, Bscl2, Btbd1, Btf3, Cacna1h, Cacnb1, Calm1, Camsap1, Capza1, Catsperd, Catsperg2, Catsperz, Ccdc110, Cct6b, Cct7, Cct8, Cdkn2c, Cds1, Cep164, Cep350, Chchd6, Cmtm2a, Cmtm2b, Cnppd1,
Copb2, Cops4, Cops7a, Cpt1b, Crbn, Creb5, Csnk1a1, Dctn2, Ddx17, Ddx6, Dgcr6, Dixdc1, Dnaaf1, Dnah8, Dnajb1, Dvl1, Dynlt1a, Eef1a1, Efhd1, Eid3, Eif4a2, Eif4ebp2, Eif4g2, Eps15, Ero1b,
Esrrb, Etnk1, Fam50b, Fam98a, Fam98c, Fbp1, Fbxo11, Fkbp4, Gk2, Gkap1, Gm15459, Gm28661, Gm6121, Gps1, Hdac11, Hdlbp, Hectd4, Hfm1, Hnrnpu, Hsbp1, Hsp90ab1, Hspa2, Hyal6, Ide, Jcad,
Jpt1, Kiz, Ldha, Ldhal6b, Leng8, Lig3, Lrrc47, Lrrcc1, Macf1, Mad2l2, Marchf11, Mib1, Mif4gd, Atr, Morf4l1, Pfn2, Mroh4, mt-Co1, Mtrnr2l7, Nbas, Ncoa3, Ndufv1, Nphp1, Nrbp1, Nsmf,
Nudt4, Nufip2, Nup50l, Nxn, Or2y7, Pabpc1, Pabpc6, Papolb, Paqr8, Pcbp2, Pcbp3, Pdcl2, Pfkp, Pgp, Phc2, Phf10, Phf7, Plekhg2, Plekho1, Plpp1, Ppp1cc, Ppp2r5c, Psma8, Psmd12, Psmd2,
Psmd4, Ptchd3, Pten, Ptpa, Ptpn20, Lars1, Ptprs, Pwwp3a, Qki, Rab11a, Ranbp17, Reep2, Rex2, Rgs12, Rhot1, Rimbp3, Rimklb, Rnaseh2a, Rnf19a, Rnls, Rpa1, Rpl10l, Rpl37a, Rpl4, Rpl7,
Rplp0, Rplp2, Rps3, Rrbp1, Rsph6a, Rtn4, Sanbr, Scara5, Scrib, Selenos, Selenow, Sfmbt1, Sfmbt2, Sh3glb1, Shcbp1l, Slc26a8, Slc2a3, Slc2a5, Slc39a6, Slc72a1, Smarcc2, Snx25, Spag6l, Spast, Spata16,
Spats2, Spo11, Srsf1, Srsf6, Stim1, Strn4, Stt3b, Syncrip, Taf9, Tarbp2, Tasor, Tbpl1, Tcea2, Tcp1, Tcp10c, Tedc1, Tkfc, Tmem38b, Tmf1, Tprg1l, Tram1, Trip12, Tsga10, Ttc12, Txnrd3,
Ubb, Ube2d2a, Ube2i, Ubr5, Usp34, Usp8, Vdac2, Vdac3, Vps37a, Wbp11, Wdpcp, Wdr1, Wdr35, Wdr48, Wnk1, Ybx1, Ybx3, Ypel1, Zcchc2, Zdhhc5, Zfp110, Zfp318, Zfp541, Zkscan17, Zmynd10

Down-regulated or lower (250):
Zc3h10, Dram1, Sirt4, Dbil5, Chn2, Oxct2a, St6galnac2, Gm8703, Speer1m, 4933421I07Rik, Gm12882, Gm6866, 1700031M16Rik, Gm7361, Slc25a41, 4933411K16Rik, Klf2, Rbl2, Spmip9, Gm8267, Zdhhc11, Tmem184c, Nwd2, Gm3415, Grin2a,
Gm5554, Mgam, Gm21977, Klk1b8, Satl1, Spata18, Acte1, Hmgb4, Spem2, Speer1h, Oaz3, Gm7347, Ccdc182, RP24-96N12.4, Actl10, Ca2, Akna, Camk1d, Pla2g7, Gm3095, Prkd3, Gm6680, Prm2, Gm11780, Fscn3,
Gm5862, Bbs5, 4932416K20Rik, Vmn2r-ps49, Ydjc, Gm21680, Fundc2b, Akap4, Hoxc9, Speer1f, Tex35, Clmn, Lemd1, Gm7233, Sp140l2, Gm136, Slc40a1, Gm21149, Nedd9, Gm7358, Gm17079, Ubqlnl, Gm8232, Gm9602, 1700034E13Rik,
Gm1527, Gm5798, Fam187b, Speer4f2, Gm21190, AF366264, Prdx4, Gm7954, Pkhd1l1, Dnajb8, Mboat1, Tppp2, Speer1n, Gm6650, Csnk1g2, Catsper1, Lrrc57, Csn1s1, RP23-313J14.7, Ccdc196, Cep162, Gm3409, Tex24, 1700008P02Rik, RP24-152F23.5,
Tssk3, Gm2237, Spem1, Ankef1, Tnp1, Ier5, Fcgr2b, Gm3636, Gm3252, Ube2k, Speer1c, B020004C17Rik, Odf1, Lingo2, 1700007E05Rik, Gabra2, Clk4, Gm16503, 4930596D02Rik, BB014433, Rd3, Mid2, Trim59, Clk3, Gm28788,
Gm6408, Fancd2os, Cabs1, Drc11, Spata31f1d, Speer1a, Gm29558, 1700091H14Rik, Speer1e, Pus3, Spmip7, Ptprc, Gm1979, Dusp1, Chrna5, Gm8220, Gm3883, Nsun4, Semp2l1, Spmip6, Vgll3, Camk4, Fam227a, Galnt13, Gm6611,
Gm3404, Wdr64, Spmip4, Slc15a2, 1700012A03Rik, Tle3, Gm6309, Zfp292, Ccnl1, Gm21083, Gm7945, Ghr, Speer4c1, Prkar2a, Iqcf3, Gm6401, Zfp28, Cimip2a, Lipe, Spata31e2, Gm4181, Ddx25, Spdye4a, Gm6760, Gm17019,
Chl1, Tlcd4, Gm2974, P3r3urf, Cep76, Gm8165, Gimap3, Rsrc2, Speer4f1, Suv39h2, Spata3, Gm8180, Cimap2, Ccdc91, Gm8229, Cacna2d1, Upf2, Speer4a2, Coq6, Gm3194, Gm17611, Speer4d, Atl3, Reep6, Calr3,
Slit2, Gm10220, Mtbp, Ccdc166, Gm3327, Speer3, Gm8247, Gm9758, Lyn, RP24-152F23.1, RP23-435J8.1, Obox4-ps28, Gm17081, Gm8212, 4930488N24Rik, Speer4b, Gm3005, Gm6647, Pate13, Zfp608, Nudt16l2, Azin2, Mfhas1, Lrtm3, Gabra1,
Prm1, Ndp, Nup35, Gm9220, Trp53tg5, Ccl9, Smcp, Mfap3l, Speer4e2, Gm9742, Atrnl1, Speer1g, Pramel60, Gm6811, Gm21663, Dach2, Zfp229, Spata31f1b, Smc3, Spata32, Cftr, Fkbp7, Hspa1l, Esp6, Qprt
